Gene list: AA-68-MW92_1uM
Species: Homo sapiens
Database: Harmonizome dataset NIBR DRUG-seq U2OS MoA Box Gene Expression Profiles
Description: Dose=1uM, Rolipram, Phosphodiesterase IV Inhibitors targeting PDE4C, ENPP4 (Novartis, 5092)
Link: https://pubchem.ncbi.nlm.nih.gov/compound/5092
Set type: drug perturbation
Association: gene-drug perturbation associations by differential expression of gene following drug perturbation
Measurement: gene expression by RNA-seq

Increased expression (36):
BLVRB, TIMP1, MT2A, ATOX1, RPS18, RPL18, NLRP4, CDC20, RNF39, COX6A1, VKORC1, ELOB, IL18, RPLP1, CRIP2, IER3, CCDC85B, GSN, TGFBI, TMEM205, MGST3, PPM1J, SYTL3, TRMT112, SDF2L1,
CIAO2B, SP140, MRPL41, MRPL36, KRTAP2-3, SF3B6, STMN4, ITM2C, SYT5, TUBA4A, ATP5MC3

Decreased expression (32):
- SERPINH1 (serpin family H member 1)
- SMIM29 (small integral membrane protein 29)
- ACKR3 (atypical chemokine receptor 3)
- PMF1-BGLAP (PMF1-BGLAP readthrough)
- CXCL14 (C-X-C motif chemokine ligand 14)
- KRT75 (keratin 75)
- SMARCB1 (SWI/SNF related BAF chromatin remodeling complex subunit B1)
- ADI1 (acireductone dioxygenase 1)
- TNNT2 (troponin T2, cardiac type)
- STMN1 (stathmin 1)
- MAB21L4 (mab-21 like 4)
- HNRNPC (heterogeneous nuclear ribonucleoprotein C)
- ANXA2 (annexin A2)
- WNT11 (Wnt family member 11)
- TPM1 (tropomyosin 1)
- TYMS (thymidylate synthetase)
- HDGF (heparin binding growth factor)
- TAGLN (transgelin)
- GPC1 (glypican 1)
- PARVA (parvin alpha)
- ERG28 (ergosterol biosynthesis 28 homolog)
- C19orf33 (chromosome 19 open reading frame 33)
- SUMO2 (small ubiquitin like modifier 2)
- C5orf46 (chromosome 5 open reading frame 46)
- DNLZ (DNL-type zinc finger)
- UNC13D (unc-13 homolog D)
- AP1M2 (adaptor related protein complex 1 subunit mu 2)
- PIAS3 (protein inhibitor of activated STAT 3)
- NEK6 (NIMA related kinase 6)
- NUPR1 (nuclear protein 1, transcriptional regulator)
- SSH1 (slingshot protein phosphatase 1)
- SACK1H (scaffolding CK1 anchoring protein H)
